# CPC008 A375 24H-ncgc00010428-03-10.0

Organism: Homo sapiens
Source: Enrichr library LINCS L1000 Chem Pert
Set type: genes differentially expressed after treatment with a drug or compound
Resource: https://clue.io/

Up-regulated or higher (80):
- IL16 (interleukin 16)
- KLHL26 (kelch like family member 26)
- LGR4 (leucine rich repeat containing G protein-coupled receptor 4)
- HNRNPH3 (heterogeneous nuclear ribonucleoprotein H3)
- ITGA4 (integrin subunit alpha 4)
- PPIA (peptidylprolyl isomerase A)
- PRR16 (proline rich 16)
- IDH3B (isocitrate dehydrogenase (NAD(+)) 3 non-catalytic subunit beta)
- SYTL2 (synaptotagmin like 2)
- CUL9 (cullin 9)
- SLC27A3 (solute carrier family 27 member 3)
- NPHP4 (nephrocystin 4)
- LPAR2 (lysophosphatidic acid receptor 2)
- NPR2 (natriuretic peptide receptor 2)
- BRD3OS (BRD3 opposite strand)
- ZFAND5 (zinc finger AN1-type containing 5)
- POU3F2 (POU class 3 homeobox 2)
- FBLN2 (fibulin 2)
- VCAM1 (vascular cell adhesion molecule 1)
- TFCP2 (transcription factor CP2)
- MARS1 (methionyl-tRNA synthetase 1)
- PRPF4 (pre-mRNA splicing tri-snRNP complex factor PRPF4)
- EPS15 (epidermal growth factor receptor pathway substrate 15)
- IGLL1 (immunoglobulin lambda like polypeptide 1)
- DECR2 (2,4-dienoyl-CoA reductase 2)
- GAPDH (glyceraldehyde-3-phosphate dehydrogenase)
- PCNA (proliferating cell nuclear antigen)
- SHTN1 (shootin 1)
- TBC1D1 (TBC1 domain family member 1)
- PRMT8 (protein arginine methyltransferase 8)
- ATF1 (activating transcription factor 1)
- NCR3 (natural cytotoxicity triggering receptor 3)
- KDM6A (lysine demethylase 6A)
- NPM3 (nucleophosmin/nucleoplasmin 3)
- WDR7 (WD repeat domain 7)
- NPTN (neuroplastin)
- CLEC16A (C-type lectin domain containing 16A)
- OLFML2B (olfactomedin like 2B)
- CLCNKB (chloride voltage-gated channel Kb)
- ARHGEF12 (Rho guanine nucleotide exchange factor 12)
- COCH (cochlin)
- LY75 (lymphocyte antigen 75)
- MLNR (motilin receptor)
- WFDC8 (WAP four-disulfide core domain 8)
- KCNJ12 (potassium inwardly rectifying channel subfamily J member 12)
- IMPG1 (interphotoreceptor matrix proteoglycan 1)
- KBTBD11 (kelch repeat and BTB domain containing 11)
- USP15 (ubiquitin specific peptidase 15)
- PPFIBP2 (PPFIB scaffold protein 2)
- BNIP3 (BCL2 interacting protein 3)
- VCL (vinculin)
- ITGBL1 (integrin subunit beta like 1)
- WASHC3 (WASH complex subunit 3)
- SLC29A1 (solute carrier family 29 member 1 (Augustine blood group))
- IGHM (immunoglobulin heavy constant mu)
- CYP1A2 (cytochrome P450 family 1 subfamily A member 2)
- PATJ (PATJ crumbs cell polarity complex component)
- ITIH4 (inter-alpha-trypsin inhibitor heavy chain 4)
- SORBS1 (sorbin and SH3 domain containing 1)
- EHBP1 (EH domain binding protein 1)
- MEIS3P1 (Meis homeobox 3 pseudogene 1)
- ACSF2 (acyl-CoA synthetase family member 2)
- ARL2BP (ARF like GTPase 2 binding protein)
- HUNK (hormonally up-regulated Neu-associated kinase)
- LSM14A (LSM14A mRNA processing body assembly factor)
- HUS1 (HUS1 checkpoint clamp component)
- LOX (lysyl oxidase)
- NR0B2 (nuclear receptor subfamily 0 group B member 2)
- NOS2 (nitric oxide synthase 2)
- CST6 (cystatin E/M)
- VEGFA (vascular endothelial growth factor A)
- L1CAM (L1 cell adhesion molecule)
- PIGF (phosphatidylinositol glycan anchor biosynthesis class F)
- IGKC (immunoglobulin kappa constant)
- KDM4A (lysine demethylase 4A)
- NPM1 (nucleophosmin 1)
- PPP6R1 (protein phosphatase 6 regulatory subunit 1)
- TCF20 (transcription factor 20)
- RENBP (renin binding protein)
- ASAP2 (ArfGAP with SH3 domain, ankyrin repeat and PH domain 2)

Down-regulated or lower (108):
AAK1, AASDHPPT, ACRV1, ACTC1, ADAMTS7, ADAMTS9, ADGRB3, ADM, AFF1, ALOXE3, ARHGAP25, ATPAF2, B4GALT1, BABAM2, BACE2, BAHD1, BHLHE40, BLCAP, BZW1, C2, C2CD2, CACNB1, CALM1, CAPNS1, CAPRIN2,
CASKIN2, CASP3, CCDC33, CCHCR1, CCL18, CCL5, CCND3, CDC42BPA, CDK10, CEP57, CEP83, CHI3L1, CISD1, CNTLN, COASY, CRX, CRYGA, CTNNA1, CTNND1, DDR2, DEPDC5, DHRS2, DHX29, DNAH17, DNTTIP2,
DUSP4, DUX1, DYNLL1, ECEL1, EEF1D, EHMT1, EIF1AX, EPS8, ERAP1, EWSR1, EXT2, FAM163A, FAM50B, FKBP15, FST, FUBP1, GAPDH, GATA4, GBP2, GFI1B, GP2, GRN, GYPA, HFE, HGFAC,
HMGCR, HMGCS1, INPP1, KHDC4, LINC01558, LSR, MAPKAPK2, MAPKAPK5, MELK, METRN, NFE2L2, NPBWR2, PGRMC1, PIK3C2B, PIN1, PMP22, PPP2R5D, PSME2, RAB4A, RBM15B, RETREG2, SGCB, SLC25A16, SLC35F6, SMARCA4,
STK25, STX1A, TMCO1, TPD52L2, TXNL4B, UBE2J1, ZNF783, ZNHIT2
